# CRCGN008_HEPG2_24H:P20

Organism: Homo sapiens
Source: Harmonizome dataset Carcinogenome Chemical Perturbation Carcinogenicity Signatures
Set type: small molecule perturbation
Association: gene-small molecule perturbation associations by differential expression of gene following small molecule perturbation
Measurement: gene expression by L1000 assay

nitrosoethylmethylamine 19.7 um perturbation at 24 h in HEPG2 (Carcinogenome)

Increased expression (43):
- BACE2 (beta-secretase 2)
- PPARG (peroxisome proliferator activated receptor gamma)
- E2F2 (E2F transcription factor 2)
- MLLT11 (MLLT11 transcription factor 7 cofactor)
- DYNLT3 (dynein light chain Tctex-type 3)
- RPL39L (ribosomal protein L39 like)
- EPN2 (epsin 2)
- UBQLN2 (ubiquilin 2)
- MCOLN1 (mucolipin TRP cation channel 1)
- PRR15L (proline rich 15 like)
- ANO1 (anoctamin 1)
- SNAP25 (synaptosome associated protein 25)
- IKZF1 (IKAROS family zinc finger 1)
- GATA3 (GATA binding protein 3)
- CCNA1 (cyclin A1)
- RXYLT1 (ribitol xylosyltransferase 1)
- FZD7 (frizzled class receptor 7)
- CCL2 (C-C motif chemokine ligand 2)
- BIRC2 (baculoviral IAP repeat containing 2)
- PCBD1 (pterin-4 alpha-carbinolamine dehydratase 1)
- MAP7 (microtubule associated protein 7)
- SCYL3 (SCY1 like pseudokinase 3)
- SSBP2 (single stranded DNA binding protein 2)
- TBP (TATA-box binding protein)
- MAST2 (microtubule associated serine/threonine kinase 2)
- SAYSD1 (SAYSVFN motif domain containing 1)
- HEBP1 (heme binding protein 1)
- EPHA3 (EPH receptor A3)
- MAPKAPK5 (MAPK activated protein kinase 5)
- PKN1 (protein kinase N1)
- EFNA1 (ephrin A1)
- WDTC1 (WD and tetratricopeptide repeats 1)
- CXCL6 (C-X-C motif chemokine ligand 6)
- YTHDF1 (YTH N6-methyladenosine RNA binding protein F1)
- CD101 (CD101 molecule)
- AAMDC (adipogenesis associated Mth938 domain containing)
- KRT7 (keratin 7)
- PINLYP (phospholipase A2 inhibitor and LY6/PLAUR domain containing)
- EZH2 (enhancer of zeste 2 polycomb repressive complex 2 subunit)
- CEP57 (centrosomal protein 57)
- CYCS (cytochrome c, somatic)
- TRMT61B (tRNA methyltransferase 61B)
- SDHA (succinate dehydrogenase complex flavoprotein subunit A)

Decreased expression (41):
PCNA, ITFG1, FBXL12, EGF, CDC20, HSD17B11, DNAJA3, CD320, CASP7, ADI1, TLCD3A, YME1L1, SLC35F2, SLC7A5, ZMIZ1, CDC25B, PSMB10, BHMT, PYGB, TCEAL4, SOAT2, GDF15, ATP6V0B, NRIP1, RHOA,
HMGB2, ENTPD6, TM9SF2, DERA, PCK2, MPHOSPH8, AHSP, LAMTOR5, PPP1R3C, CARS2, HBD, MOSPD1, DNAJC11, RFPL3, MTHFD1, ABHD17A
